Organism: Homo sapiens
Source: Enrichr library LINCS L1000 Chem Pert
Set type: genes differentially expressed after treatment with a drug or compound
Resource: https://clue.io/

Up-regulated or higher (51):
AKAP13, AKR1B10, AOC1, ARL4C, ATF3, BHLHE40, BTG1, CDKN1A, CRABP2, CRIP1, CXCL14, DAXX, DDIT4, DLK1, E2F2, FADS1, FCGBP, FGFR2, GDF15, HERPUD1, HMGCS1, IGFBP5, IL1R1, INSIG1, JUND,
KRT7, LDLR, MDK, MUC2, MX2, NFKBIA, PCSK1, PRAME, RARRES1, ROBO1, S100P, SERPINA1, SFRP1, SHC1, SLC2A10, SLC35A3, SLC38A1, SLC39A14, SLPI, ST6GAL1, STC1, TMT1A, TSC22D3, USP6NL, VEGFA,
VGLL4

Down-regulated or lower (30):
NETO2, ALDH5A1, PON2, MYBPC1, ITM2A, AKAP12, HES1, CCN2, MYB, HLA-DQA1, HLA-DQB1, CRIM1, AREG, RSL1D1, ENDOD1, EFNB2, MAP7, GADD45B, FOSL1, PROM1, HOXA10, BTBD3, CDK5R1, PCDH9, NSA2,
EREG, POLG2, EEF1A2, RBM3, LRRN3

Gene list: LJP005 MDAMB231 3H-NVP-AEW541-10
